Isoxaflutole Quizalofop-P-Ethyl Mesotrione Heparg GSE114573 4
Homo sapiens, Enrichr library RNAseq Automatic GEO Signatures Human

Study: GSE114573
Set type: genes differentially expressed between conditions of a GEO RNA-seq study

Up-regulated or higher (250):
LAMA3, ANO6, CYP2B7P, PDLIM1, SLC25A44, LMTK2, UBD, TLCD4, TP53INP2, POR, AADAC, KLF11, EIF4EBP2, TXNDC5, ADGRG1, SRD5A1, PEG10, PMEPA1, ECHDC3, ENDOD1, COBL, PEX11A, FSTL3, BMP2, GCLM,
TMEM140, ENAH, GLP2R, NEDD9, HCN2, IMPA2, CYP3A5, TUBA1A, BBOX1, AJUBA, PSAT1, STBD1, RHOB, TNFRSF21, MPP1, ATP2B4, GLIPR2, DUSP3, RRAD, BDKRB2, ASB13, TSKU, ABHD8, ITGB6, MT-CO1,
ITGAV, BAMBI, RETSAT, IGSF3, PLIN1, LIPC, PDK4, ABCB1, FAM234A, CAPN5, LTBP1, TMEM139, UGT1A6, LHFPL2, SLC22A5, ASS1, PIR, STS, ADM, YWHAG, PCTP, AKR1C3, SLCO3A1, SRPRB, SQSTM1,
TMEM132A, OR2I1, PLEKHA8, PLCE1, RFPL4A, FABP1, ANGPTL4, SRD5A2, TRIM16L, TAX1BP3, CABLES1, ZSWIM5, FGFRL1, EFR3B, SGK2, SLC27A2, VSIG10, AHCYL2, AKAP13, PAM, IFNGR2, SPTLC2, SPSB1, MGST3, ACAA2,
SYNJ2, NRCAM, SRPX2, FAM177A1, AIFM2, KCNK13, CASP7, NBEAL2, PLIN2, MYO1D, UGT1A1, ALPK2, AKR1C1, KIAA0513, B3GNT5, ABCA3, EGLN1, TSPAN15, HTATIP2, PNPLA2, CPT1A, SERPINE1, TSPAN14, HABP4, KLF10,
HCN4, ABHD6, SH3BGRL2, ATOH8, TBCD, IL32, MT-CO2, NCF2, TMEM178B, TNFRSF12A, PGM2L1, TBC1D9, SYNPO, ACSL1, SLC3A2, RP5-862P8.2, MIDN, CX3CL1, NTN4, LPCAT1, ACAA1, GCNT3, SLC30A1, MGAT4B, MATN2,
AMFR, ABHD4, MB21D2, MMP24, SOWAHB, SLC29A3, ABHD2, SLC25A42, BMF, HS6ST1, DTX4, TXNRD1, PIK3C2B, FLNB, TUFT1, ERMP1, NT5C2, MYH9, KIF7, P4HA2, ANKRD29, CDK5RAP2, PSMD2, TM2D2, CH507-42P11.8,
LBH, ABCG2, RASSF4, LRP11, CYP3A4, ALAD, HADHB, PLIN4, ERICH5, TSPAN3, SRXN1, TTC9, TMEM47, UGT1A9, GPAT4, HSPB8, ABC13-47488600E17.1, BACE1, CHKA, ACADVL, HTT, PPM1L, MFSD12, CLDN1, KIF1B,
LPCAT3, ABCC2, SIK3, WSB2, DLC1, UGT1A3, B4GALT5, AKAP12, NMT2, PGD, RCAN1, RFPL4AL1, RND3, CYP1A1, RCN1, LLGL2, ZDHHC18, SMAD7, ACSL5, TRIM25, ITGA7, ODC1, ATP1B3, HADHA, MMD,
ASNS, ADGRB2, CORO7, MMP15, FSTL1, ACOX1, TGFA, SH3PXD2B, CIDEC, ERRFI1, FHOD3, IRF7, EPDR1, AKR1C2, JPT1, CPPED1, STK32A, SLC25A4, FABP4, FAM222A, TRIM16, MPPE1, UNC5B, ELOVL5, TRAM2

Down-regulated or lower (250):
EMID1 FST CBS CXCL2 PAQR5 PRLR CCDC80 SLC17A9 IFITM1 RP5-966M1.6 S100A2 ALPL SERPINF2 FETUB CILP NYAP2 GLB1L WDR72 SEMA3D SLC2A4 KCNJ2 AGXT2 ADGRL3 APOBEC3C ACSM2A
ARHGAP28 ZNF618 CD109 ADAMTS5 RAB37 COL8A1 STING1 SCN2A SCG5 GUCY1A1 SNCAIP FGB MST1 PPP1R1A FGA RDH10 KRT14 BAIAP2L2 GPT CA9 PLGLB2 THSD7A MAB21L4 CD180 ITIH1
SELENOP EGLN3 SIM1 NELL2 MASP1 CFHR4 HRG MAGI2 TNXB ANK1 INPP5D MMP13 CFH CYGB GALNT5 PRCD VEGFC ARG1 FMN1 BLNK IGFBP6 ASGR2 C4BPB SPRY1 NFKBIZ
SLC22A10 SEMA6B SYTL1 KNG1 CBLN2 CP OLFML2A CHI3L1 FREM2 ASGR1 AC234582.1 ANG RP11-810K23.10 DNAH11 TFR2 PRKG1 A1BG CYP2C8 MUC5B ADH1A CLIC5 COL3A1 AFM ENPP2 CEMIP
FN1 TNC PKLR SPINK1 ACP3 RUNX1T1 CFHR3 SPARC TLE2 KMO ITIH4 MAP1B SERPIND1 A2M NAV3 CCDC3 KCNJ16 PCDH18 SLC22A9 TNS2 DPYS C2 CHRD RASEF IL33
TCHH KCNT2 RIMS1 ALDH8A1 IGFBP5 NDST4 RSPO3 ASIC1 GLYCTK CYP4F22 HMCN1 CCN5 BCAM ADH4 SLC22A7 NEB PRSS2 C8B PLEKHG2 PGLYRP2 MAP3K7CL TJP3 C8G MGP ST6GAL1
VNN2 PTN ACMSD SLIT3 FBLN7 GBP7 PLAC8 FLG GRIA3 KYNU HAL ATP8B2 LRIG3 ATP2B2 OLFML3 ETV1 ACSM2B ITGA10 SIPA1L2 CBX7 MUC16 MGAM KDELR3 AFMID OTC
ARMC9 HJV HPX HSD17B2 F7 STC1 NKAIN3 HAPLN1 CFHR1 FAM20A DEFB1 SFRP2 VWCE CPS1 SULF1 ANXA10 ITM2A ALDOB FAM180A CREB3L1 AGR2 RP11-124L9.2 IGFBP7 PCOLCE ECM1
SERPINA10 ROBO2 ABAT C8A TCEA3 OSR1 REPS2 CDH18 HSD17B13 PAPPA RGMA SPP1 FMO3 DCN EPYC MMP2 C6 C4A C1orf116 CDH17 LRRTM4 CPN1 MGAM2 LUM AHSG
VNN3P PRSS23 C1QTNF8 SELENBP1 FRAS1 FAXDC2 CLDN2 AKR7A3 ACSM5 TRIB2 SLC14A2 MYBPH F2R KRT4 SUSD2 RPTN PDE5A ABCA6 UGT2B7 MAF GGT5 KCNQ5 CHD3 SLC1A3 VSIG1
